LJP007 MCF7 24H-bosutinib-10
Homo sapiens, Enrichr library LINCS L1000 Chem Pert

Set type: genes differentially expressed after treatment with a drug or compound
Resource: https://clue.io/

Up-regulated or higher (99):
- ABAT (4-aminobutyrate aminotransferase)
- ACBD3 (acyl-CoA binding domain containing 3)
- ADM (adrenomedullin)
- ALDOC (aldolase, fructose-bisphosphate C)
- AMIGO2 (adhesion molecule with Ig like domain 2)
- ANPEP (alanyl aminopeptidase, membrane)
- APOD (apolipoprotein D)
- ATP6AP1 (ATPase H+ transporting accessory protein 1)
- BASP1 (brain abundant membrane attached signal protein 1)
- BLNK (B cell linker)
- BST2 (bone marrow stromal cell antigen 2)
- CD14 (CD14 molecule)
- CDKN1A (cyclin dependent kinase inhibitor 1A)
- CSTA (cystatin A)
- DCLK1 (doublecortin like kinase 1)
- DDB2 (damage specific DNA binding protein 2)
- DDIT4 (DNA damage inducible transcript 4)
- DEGS1 (delta 4-desaturase, sphingolipid 1)
- DNAJC6 (DnaJ heat shock protein family (Hsp40) member C6)
- DUSP1 (dual specificity phosphatase 1)
- EIF4G1 (eukaryotic translation initiation factor 4 gamma 1)
- ELANE (elastase, neutrophil expressed)
- EPS8L2 (EPS8 signaling adaptor L2)
- F13A1 (coagulation factor XIII A chain)
- FADS1 (fatty acid desaturase 1)
- FNBP1 (formin binding protein 1)
- FOSL1 (FOS like 1, AP-1 transcription factor subunit)
- FOXO1 (forkhead box O1)
- FTH1 (ferritin heavy chain 1)
- GADD45A (growth arrest and DNA damage inducible alpha)
- GDF15 (growth differentiation factor 15)
- GPX1 (glutathione peroxidase 1)
- GRN (granulin precursor)
- GSTM3 (glutathione S-transferase mu 3)
- HACD1 (3-hydroxyacyl-CoA dehydratase 1)
- HBD (hemoglobin subunit delta)
- HDAC6 (histone deacetylase 6)
- HOPX (HOP homeobox)
- HSPA1A (heat shock protein family A (Hsp70) member 1A)
- IDI1 (isopentenyl-diphosphate delta isomerase 1)
- IER3 (immediate early response 3)
- IL6ST (interleukin 6 cytokine family signal transducer)
- IRF7 (interferon regulatory factor 7)
- LAMP2 (lysosome associated membrane protein 2)
- LDLR (low density lipoprotein receptor)
- LGALS1 (galectin 1)
- MBTPS1 (membrane bound transcription factor peptidase, site 1)
- MDM2 (MDM2 proto-oncogene)
- MFAP5 (microfibril associated protein 5)
- MICAL1 (microtubule associated monooxygenase, calponin and LIM domain containing 1)
- MICALL1 (MICAL like 1)
- MIR22HG (MIR22 host gene)
- MPO (myeloperoxidase)
- MVP (major vault protein)
- NACC2 (NACC family member 2)
- NCF1C (neutrophil cytosolic factor 1C (pseudogene))
- NSDHL (NAD(P) dependent 3-beta-hydroxysteroid dehydrogenase NSDHL)
- NVL (nuclear VCP like)
- P4HTM (prolyl 4-hydroxylase, transmembrane)
- PCDH9 (protocadherin 9)
- PERP (p53 apoptosis effector related to PMP22)
- PHLDA2 (pleckstrin homology like domain family A member 2)
- PIH1D1 (PIH1 domain containing 1)
- PLAAT3 (phospholipase A and acyltransferase 3)
- PPL (periplakin)
- RASSF4 (Ras association domain family member 4)
- RBKS (ribokinase)
- RFX5 (regulatory factor X5)
- RGCC (regulator of cell cycle)
- RHOB (ras homolog family member B)
- RND3 (Rho family GTPase 3)
- RPS27L (ribosomal protein S27 like)
- RRP12 (ribosomal RNA processing 12 homolog)
- RUFY2 (RUN and FYVE domain containing 2)
- SC5D (sterol-C5-desaturase)
- SCPEP1 (serine carboxypeptidase 1)
- SELENOP (selenoprotein P)
- SEPTIN6 (septin 6)
- SFN (stratifin)
- SGK1 (serum/glucocorticoid regulated kinase 1)
- SH3BP5 (SH3 domain binding protein 5)
- SLC2A3 (solute carrier family 2 member 3)
- SLC7A7 (solute carrier family 7 member 7)
- SPINK2 (serine peptidase inhibitor Kazal type 2)
- STK26 (serine/threonine kinase 26)
- SYNE3 (spectrin repeat containing nuclear envelope family member 3)
- TBC1D9 (TBC1 domain family member 9)
- TCTN1 (tectonic family member 1)
- TM7SF2 (transmembrane 7 superfamily member 2)
- TXNIP (thioredoxin interacting protein)
- VCAN (versican)
- WIPI1 (WD repeat domain, phosphoinositide interacting 1)
- WSB1 (WD repeat and SOCS box containing 1)
- XIST (X inactive specific transcript)
- YPEL5 (yippee like 5)
- YWHAZ (tyrosine 3-monooxygenase/tryptophan 5-monooxygenase activation protein zeta)
- ZBTB35 (zinc finger and BTB domain containing 35)
- ZMAT3 (zinc finger matrin-type 3)
- ZMYM2 (zinc finger MYM-type containing 2)

Down-regulated or lower (50):
- ADIRF (adipogenesis regulatory factor)
- ANK3 (ankyrin 3)
- APH1A (aph-1A gamma-secretase subunit)
- APP (amyloid beta precursor protein)
- AUTS2 (activator of transcription and developmental regulator AUTS2)
- CCNF (cyclin F)
- CDH11 (cadherin 11)
- CDK1 (cyclin dependent kinase 1)
- COPS7A (COP9 signalosome subunit 7A)
- CSTF2T (cleavage stimulation factor subunit 2 tau variant)
- DCK (deoxycytidine kinase)
- DPH2 (diphthamide biosynthesis 2)
- DUT (deoxyuridine triphosphatase)
- FOXF1 (forkhead box F1)
- FZD10 (frizzled class receptor 10)
- GATAD2A (GATA zinc finger domain containing 2A)
- GRWD1 (glutamate rich WD repeat containing 1)
- H2BC8 (H2B clustered histone 8)
- HMGCS2 (3-hydroxy-3-methylglutaryl-CoA synthase 2)
- HNRNPA0 (heterogeneous nuclear ribonucleoprotein A0)
- JCHAIN (joining chain of multimeric IgA and IgM)
- LAMP5 (lysosome associated membrane protein 5)
- LMNB1 (lamin B1)
- LRRC17 (leucine rich repeat containing 17)
- NBL1 (NBL1, DAN family BMP antagonist)
- NPM3 (nucleophosmin/nucleoplasmin 3)
- NR2F2 (nuclear receptor subfamily 2 group F member 2)
- OPN3 (opsin 3)
- PAPSS2 (3'-phosphoadenosine 5'-phosphosulfate synthase 2)
- PARP2 (poly(ADP-ribose) polymerase 2)
- PBX2 (PBX homeobox 2)
- PDLIM1 (PDZ and LIM domain 1)
- PLCB1 (phospholipase C beta 1)
- POLE2 (DNA polymerase epsilon 2, accessory subunit)
- PRPF4 (pre-mRNA splicing tri-snRNP complex factor PRPF4)
- RAB5C (RAB5C, member RAS oncogene family)
- SLBP (stem-loop histone mRNA binding protein)
- SLC39A8 (solute carrier family 39 member 8)
- SLC75A1 (solute carrier family 75 member 1)
- SLIT2 (slit guidance ligand 2)
- SMARCC1 (SWI/SNF related BAF chromatin remodeling complex subunit C1)
- SORD (sorbitol dehydrogenase)
- SPINK1 (serine peptidase inhibitor Kazal type 1)
- SRD5A1 (steroid 5 alpha-reductase 1)
- TMPO (thymopoietin)
- TNC (tenascin C)
- UNG (uracil DNA glycosylase)
- VCAM1 (vascular cell adhesion molecule 1)
- VGLL4 (vestigial like family member 4)
- XYLT1 (xylosyltransferase 1)
